JARID2
Homo sapiens, Harmonizome dataset CM4AI KOLF21J CRISPRi Gene Perturbation Atlas

jumonji, AT rich interactive domain 2. This gene encodes a Jumonji- and AT-rich interaction domain (ARID)-domain-containing protein. The encoded protein is a DNA-binding protein that functions as a transcriptional repressor. This protein interacts with the Polycomb repressive complex 2 (PRC2) which plays an essential role in regulating gene expression during embryonic development. This protein facilitates the recruitment of the PRC2 complex to target genes. Alternate splicing results in multiple transcript variants. Mutations in this gene are associated with chronic myeloid malignancies. [provided by RefSeq, May 2012] (NCBI Entrez Gene Database, 3720)

Set type: gene perturbation
Association: gene-gene perturbation associations by differential expression of gene A following perturbation of gene B
Measurement: gene expression by RNA-seq

Increased expression (297):
TRHR, KLF5, FAM78A, ADH1A, ANXA8, REC114, CBR3, RIPK4, SPI1, KCNK4, TINCR, HCST, FOXA2, NTMT2, FGFR3, ITK, IL18R1, FOLR1, P2RY6, SLC46A2, IRX3, PAG1, KCNK15, SH2D7, CNTN5,
AZGP1, RIMBP2, DEGS2, WNT3A, RAX, PRSS41, NOTO, SLC6A7, SLC5A1, LRRTM1, FABP1, TEX13B, MUC6, MUC1, LCN10, EPB42, GJB1, GRIN2C, BMP5, MYO1A, TMC8, ATP1A4, SPX, GSTT2, PRR22,
SPAG6, STAP1, NR4A2, BFSP2, ARHGAP30, LRRC55, CSTL1, SLC15A5, OLIG3, SLC30A2, PBOV1, STRA8, BSX, LCN15, RGPD3, TMEM89, TECTA, HLF, CATSPERH, GUCY1A1, TTLL13, GNGT2, HAO2, MT4, AHNAK2,
LRTM3, FOXN4, TMEM40, ASB5, MYEOV, XKR3, DNAAF8, TERB1, OR9H1, SPATA31G1, LY6S, THSD8, TBC1D3I, CPNE8-AS1, CIMAP1B, MDFIC2, CTXND1, SMIM35, LY6L, CPHXL, OR51M1, ARMCX5-GPRASP2, CXCL14, PTP4A1, SCN10A,
KCNG2, AGT, PCDHA7, RS1, TBX22, MCEMP1, TAS2R5, NRN1, SIX6, NHLRC1, HSPB6, KL, OSTN, MS4A5, HNF1B, LGSN, NPIPB8, FGFBP2, SAMD10, CACNG2, S100B, C1QTNF1, C1QTNF9, COX4I2, EMCN,
TBC1D28, HCRT, THTPA, RETNLB, GLOD5, NOX3, LRRIQ3, MKRN3, F2RL2, AKNAD1, KCNF1, CD53, CERKL, CDC20B, TMIGD3, PDCD1, SCGB1A1, BOLL, OR3A1, CPO, ERMN, NPPA, LRRC43, CLIC2, IGFBP7,
MAMLD1, GABRR1, HCK, CAPSL, GPR150, MEIS1, CCNA1, PLA2G5, SMPD3, C22orf31, DRC7, ADRA2A, GOLGA8N, GOLGA8M, LHX2, CTSW, CCL13, RRH, IL19, KISS1, GRIN3B, KLK7, SPATA9, LRRC19, PTPN20,
PDCD1LG2, LY9, ITGAD, WDFY4, TMEM86B, MSLN, FITM1, CACNG3, RTN4RL1, CD86, OR14A2, RP1, FUT6, KCTD8, AQP1, TGM1, PSD2, LEP, LIMS3, PAGE2B, AMER2, PITX2, PPP1R3G, CYP4B1, ALDH1A1,
CLPSL1, CNBD2, FBXL4, RSPH14, BBX, NUDT12, ADGRL3, NUDCD3, NETO1, INPP5K, TADA1, ANXA7, SNCG, LGR4, DTNA, NR5A2, THOC1, VMAC, PSME3IP1, NFYA, ZNF148, PRX, HSF5, PTDSS1, ST3GAL3,
CCDC88C, SNIP1, MGARP, CALR3, PTPRQ, COL4A3, CHST8, PIGT, FMO3, MYH11, RTL6, NACAD, NOL12, TMTC1, RBM19, RNF130, ARMCX3, CERT1, ZNF684, ZBTB45, TMEM219, HS3ST4, UXT, DOCK4, WDFY3,
PTPRJ, PSMG2, RFC1, NXT2, NEURL1B, FBXO44, COTL1, BICD1, WRNIP1, GCN1, H2BC15, BBS9, ELOVL2, CMYA5, RTL8B, INTS6L, GPRASP1, SPATA32, TYMP, YPEL4, SYNPO, SVOP, MYO18B, RNASE4, KCNIP1,
CRABP1, FBXO28, ZYG11B, CCDC85A, TAS2R4, IBA57, SLITRK4, ZDHHC20, CELF2, MAT1A, MMS19, C2CD5, FBXW7, ZNF486, PLPP7, CAPN3, KCNK10, CCNQ, PCDHGA8, STAG2, CRYZL2P-SEC16B, KCNK12

Decreased expression (156):
MINAR1 ALDH1L1 ARK2N TOR4A SLC46A1 FNDC1 CFAP221 CRLF2 RNF222 NAV3 ANKRD65 PHYHIP ULBP3 SEMA3G CIZ1 KCNK7 DISP2 SLC34A2 GUCY2D OR6A2 MFAP4 ERN2 CPLX1 CAMK1G TMEM221
GRHL3 ADAMTS18 ISLR2 PLVAP TFCP2L1 IFIT2 FKBP6 KIFC2 GPX2 SHLD3 ERVV-2 CFAP100 KLK5 SFRP5 SCN1B DCDC2B C10orf105 PLN DENND2D IFIT1B FAM209B C17orf113 PDE11A ANO3 C9orf43
PTMS TTYH3 JDP2 UBE2L3 TECR PIK3CD TUFT1 RRAGA RNF32 TSHZ2 BICRA CCN1 SLC22A5 TUBB2A GPD1L ZNF772 SOAT1 C5orf63 PPP2R2D LRRC37A2 BRMS1 CKS2 RACGAP1 CHORDC1 C1QL1
CIAPIN1 CYCS GDI1 TFAM MAPK1IP1L CCNA2 DHX29 CACNB1 BEND3 NABP2 PPARA COL5A1 DYNLL1 NDUFB4 HFE FBP1 C10orf143 SNAP91 ATP6V0A4 WFDC1 SPMIP6 SHISA4 MON1A ELMOD1 PRMT1
PLEKHF1 EFNA1 FAM194C NICOL1 EEF1A1 ELOVL1 GPX3 LMAN1 ARL6IP5 GMEB1 DEF8 UBE3C CLCN2 HPD ZNF462 TERF2IP ARMCX1 CYP2S1 TMEM259 METTL2B DHX36 FADD RPS28 ASMTL BET1
ITM2C CGRRF1 ACBD5 ATP5MC1 COMMD6 NCAM1 PIEZO1 ARMC6 TRIM37 PPP1CC PLA2R1 SNRPA1 LIPA NDUFS7 MYORG TPD52L1 BTG2 YPEL1 FER1L5 CELSR3 NPHP4 BACE1 RPS17 TMED3 APELA
RBM8A WDR48 DIS3 SNAP23 ELOA TMEM223
